Organism: Mus musculus
Source: Enrichr library HDSigDB Mouse 2021
Set type: gene signatures collected for Huntington's disease research
Resource: https://www.hdinhd.org/

Genes (37):
- Acsbg2 (acyl-CoA synthetase bubblegum family member 2)
- Actrt3 (actin related protein T3)
- Bcl2l15 (BCLl2-like 15)
- Btnl2 (butyrophilin-like 2)
- Clrn3 (clarin 3)
- Csnk2a2ip (casein kinase 2, alpha prime interacting protein)
- Eef1akmt3 (EEF1A lysine methyltransferase 3)
- Frk (fyn-related kinase)
- Gpr6 (G protein-coupled receptor 6)
- Hand1 (heart and neural crest derivatives expressed 1)
- Hnf1a (HNF1 homeobox A)
- Hoxa1 (homeobox A1)
- Hoxc13 (homeobox C13)
- Htr4 (5 hydroxytryptamine (serotonin) receptor 4)
- Icos (inducible T cell co-stimulator)
- Map3k7cl (Map3k7 C-terminal like)
- Mat1a (methionine adenosyltransferase 1A)
- Npy2r (neuropeptide Y receptor Y2)
- Pdilt (protein disulfide isomerase-like, testis expressed)
- Pmis2 (PMIS2 transmembrane protein)
- Rad51ap2 (RAD51 associated protein 2)
- Rasef (RAS and EF hand domain containing)
- Rnf17 (ring finger protein 17)
- Samd13 (sterile alpha motif domain containing 13)
- Scn4a (sodium channel, voltage-gated, type IV, alpha)
- Slc10a1 (solute carrier family 10 (sodium/bile acid cotransporter family), member 1)
- Slc22a2 (solute carrier family 22 (organic cation transporter), member 2)
- Slc30a8 (solute carrier family 30 (zinc transporter), member 8)
- Spp2 (secreted phosphoprotein 2)
- Stkld1 (serine/threonine kinase-like domain containing 1)
- Tafa3 (TAFA chemokine like family member 3)
- Tmco5b (transmembrane and coiled-coil domains 5B)
- Tmem139 (transmembrane protein 139)
- Tmem184a (transmembrane protein 184a)
- Trav15-1-dv6-1 (T cell receptor alpha variable 15-1-DV6-1)
- Trpm1 (transient receptor potential cation channel, subfamily M, member 1)
- Zfp57 (zinc finger protein 57)

Gene list: Genes Down-Regulated By 1.0 Mg/Kg PDE10A Inhibitor In Striatum Of HdhQ175 Mice GSE89505
Study: GSE89505
